Idiopathic Pulmonary Fibroisis Lung Tissue GSE52463
Homo sapiens, Enrichr library RNA-Seq Disease Gene and Drug Signatures from GEO

Study: GSE52463
Set type: genes differentially expressed between conditions of a GEO RNA-seq study
Resource: http://www.ncbi.nlm.nih.gov/geo/

Up-regulated or higher (498):
CD163L1, KDM6B, UAP1, CTSL, SMOC2, FCGR2A, NTRK2, MMP7, BMP1, KRT15, DUSP4, FAT1, HLA-DPA1, IGKV1D-39, AKNA, IQSEC1, SYNPO2, TGFB3, ZFC3H1, COL1A2, IGFBP4, CDKN1A, IGHV1-69, CCL18, NBPF19,
ITGB8, GPNMB, IGLV1-47, MXD1, PIM2, AP000769, PLD3, IGKV3-20, FGL2, ARHGAP15, BPTF, MUC16, ARRDC4, CDCP1, PFKP, TRIM2, AREG, PDK4, FCGR2C, SCGB3A2, HLA-DQA1, FCRL5, RUBCNL, ARL4C, CCL2,
PDE4B, APOC1, RPL3P4, IGLC1, LSP1, HIF1A, IGFBP5, C1QC, MFAP4, MS4A8, SPAG17, SULF2, RESF1, NBL1, RNF149, NABP1, CFD, FREM1, IGHJ4, IGHV4-39, IGHV3-23, TNFRSF10B, OGT, SCGB1A1, DOCK10,
ABL2, IGKC, SAMSN1, FUCA1, IGHJ5, C7, AGRN, MTRNR2L1, HLA-DRB1, IGLV2-8, ITGBL1, LIPA, PLTP, IGHV1-46, DNAH6, PNRC1, ANTXR1, IGLC3, IGHV3-33, NLRP1, PTGDS, CBLB, HLA-DRA, SPATA18, PIEZO2,
CPE, PTPRT, RUNX1, SPRY1, ADA2, DNAH3, FMNL1, RANBP2, MAFB, PLEC, EREG, ALDH1A3, ZNF217, ITGB6, IL16, CHSY1, SERPINE1, VIM, MMP1, HBB, PLEK, CD4, CP, IGLV1-44, DIO2,
TXNIP, CMAHP, ABCC9, CREBBP, CD44, PNISR, RGS1, CYP2B7P, MEDAG, COMP, RASGRP1, IGLV3-1, SEMA4D, IKZF3, IGF1, WIPF1, IGHV4-59, ADAMTSL4, IGHM, JCHAIN, MGP, IGHV4-61, ADAM8, CD68, IGHV3-11,
SORCS2, HBA1, ALOX15, MTRNR2L12, MYO5A, DCN, HIVEP2, B2M, MT-CO3, IL1RN, HBA2, BGN, ZNF226, AQP5, SMCHD1, CCL5, FABP3, IGHG2, SIRAL2, IGHD, CAPS, IGHG4, PAPPA, SPP1, TRBC2,
COL17A1, BCL11B, HAS2, PELI1, IGHV5-51, IGKV1-33, ADAM32, CXCL9, SORL1, LTBP1, CH17-262H11, CTSZ, CCND2, FOLR2, TFRC, IGKV1-17, BPIFA1, FHL2, GPR183, NRP2, ST6GAL1, COL6A6, PTPRC, DNAH7, CREM,
RGS5, ARHGAP30, HLA-DRB3, CD2, IGLV2-23, IGHV1-24, SLC11A1, CDR1, CCDC146, CFAP54, IGHV3-49, IKZF1, TPSB2, CD38, ANK2, IGHG3, LUM, SPN, ANPEP, RGPD6, ZNF354B, PCNX2, GOLGA2P7, DEPP1, PPEF2,
PDCD4, PBXIP1, REL, IGLV1-40, PLCG2, IGLV3-19, KRT5, DNAH9, FTH1, IGHV1-18, DTHD1, CXCR4, PTCH2, NR4A3, AHNAK2, IGHV3-21, BIRC3, IGKV2-30, CTSS, TAGAP, HYDIN, CXCL8, CCDC88C, HLA-DQB1, IGHV3-7,
IGHA2, COL6A1, CFAP43, HLA-DOA, LITAF, STK17B, C3, ANKRD12, DNAH12, LENG8, GRK3, IGKV1-16, OGA, FCGR3B, CFB, NOTCH3, ITIH5, UBD, CHD1, COL18A1, CLU, MRC2, SELE, GPRIN3, ZFP36L1,
HLA-DMB, KRT17, VCAM1, CAMK1D, SLIT3, ROBO2, HMCN1, RGS2, HLA-DPB1, MT-ND4, IGKV2-28, GBP5, PER3, ANKRD36C, LCP2, IGHG1, PHLDA1, SCGB3A1, ITM2C, IGLC2, NCOR2, DPYSL3, IGLV3-21, CSF2RB, NTM,
SDC3, FCGR2B, SSC5D, COL15A1, CCDC170, ANKRD36B, HLA-B, PAMR1, CD84, CH17-224D4, MT-CO2, MDM2, CLEC2D, S100A2, DNAH10, LDLRAD4, AL513122, PLXNC1, MTRNR2L6, PDLIM3, PROM2, SYTL2, SLC4A7, IGHV1-69-2, IGHV2-5,
LTBP3, SFRP4, COL8A1, MMP2, RNASET2, NOPCHAP1, IGKV1-5, IGHV1-3, CTSK, IGKV3-11, THY1, HIVEP1, SRRM2, CTSD, CCDC80, TAPBP, NAMPT, GAA, PRMT7, CDHR3, MTRNR2L11, ITGB4, MUC5B, AC234582, RP11-466H18,
CHIT1, COL1A1, HLA-DMA, CYP27A1, MCTP2, ITGA4, APOE, IGKV4-1, MX2, RIMBP3C, SLAMF7, TNXB, PRKACB, IGLV2-14, TMEM154, SULF1, IGHV4-34, ANKRD36, MUC4, DOCK8, MYH11, PDGFD, MYO9B, F2R, NPIPB5,
FYB1, TYMP, ANKRD36BP2, CCDC17, UCP2, MT-CO1, CLDN1, IGLV6-57, CXCL12, SAMHD1, FPR3, LRP1, HAS1, SERPINF1, NIBAN1, IGKV1-9, FABP4, FTO, TP53INP1, CYTIP, DNAH11, RPAP2, PLXNB2, MXRA5, KCNMA1,
NFATC2, IGLV3-25, FLNC, TSHZ2, TNFRSF21, CYBA, EMILIN2, GCC2, NFASC, IGHV1-2, IGFBP2, TNFRSF10C, CST3, MT-ND5, SFRP2, POLR2J3, C1QB, IGKV3-15, MIPOL1, CPVL, TPPP3, ITK, TNFAIP3, TRANK1, ITLN1,
AQP9, COL14A1, ITGAX, C4B, SRGN, ITGAL, DES, ECM2, AC010970, PSD3, EMB, COL6A2, NBPF14, IRF4, BPIFB1, SCARA5, PRDM1, IGHV3-48, CIITA, PTPN22, NDNF, CAPN13, AKAP12, AEBP1, CXCL14,
IGLL5, PLA2G7, MYH10, IGHV3-30, FBLN1, ASPN, EPHX1, IGLV2-11, TENT5C, GM2A, LTBP2, CD24, FTL, CRIP1, AQP3, ENTPD1, MYO1G, STAT4, TMEM71, CD69, ZMAT3, IGHA1, C1S, ARID1B, C4A,
RDH10, FNDC1, TNFAIP2, PCDH7, ZFP36L2, IGKV1-12, CD74, OGN, MT-CYB, FBLN2, EPHA3, PTGFRN, IGLV1-51, PARP8, CDH3, APOD, CFH, IQGAP2, PSAP, CH17-60O17, ARID5B, PDK1, PGC

Down-regulated or lower (498):
AARS1 ABCA3 ABLIM1 ACLY ACSS2 ACTB ACTG1 ACTN4 ACVRL1 ADAM9 ADAR ADGRF5 ADGRL2 ADH1B AFDN AGER AHNAK AKAP13 ALCAM ALDOA AMOTL1 AMOTL2 ANKRD1 ANKRD30BL ANXA1
ANXA2 ANXA3 ANXA5 APLP2 APP AQP1 AQP4 ARF1 ARFGEF3 ARHGAP29 ARHGAP31 ARHGAP5 ARHGEF12 ARPC2 ASAH1 ATF4 ATP11A ATP13A4 ATP1A1 ATP2C1 ATP5F1A ATP5F1B BLTP2 BMPR2 C1orf198
C1R CALCRL CALM1 CALM2 CALR CALU CANX CAP1 CAPN2 CAV1 CAV2 CAVIN1 CAVIN2 CCN1 CD151 CD163 CD36 CD46 CD47 CD55 CD59 CD63 CD93 CEACAM6 CEBPD
CEMIP2 CERS2 CFL1 CFLAR CLDN18 CLDN5 CLIC1 CLIC4 CLTC CNN3 COL4A1 COL4A2 COL5A2 COL6A3 COPA COPG1 CSDE1 CSRNP1 CSRP1 CTDSP2 CTNNA1 CTNNB1 CTNND1 CTSB CTSH
CXCL2 CYBB CYBRD1 CYP51A1 DDX5 DENND3 DHCR24 DLC1 DMBT1 DOCK9 DPYSL2 DST DSTN DUOX1 DUSP1 DUSP3 DYNC1H1 EDNRB EEF1A1 EEF1B2 EEF1D EEF1G EEF2 EGFL7 EIF1
EIF4A1 EIF4B EIF4G1 EIF4G2 EIF4H EIF5A EMP2 ENO1 EPAS1 EPRS1 F11R FADS1 FASN FCN3 FDFT1 FDPS FERMT2 FLNA FLNB FMO2 FN1 FOS FOSB GANAB GAPDH
GFPT1 GLUL GPRC5A GPX3 GSTP1 H1-2 H1-4 H3-3B HDLBP HEG1 HHIP HLA-C HLA-DRB5 HLA-E HMGB1 HMGCR HMGCS1 HMGN2 HNRNPA1 HNRNPK HNRNPU HOPX HSD17B4 HSP90AB1 HSP90B1
HSPA1B HSPA5 HSPA8 HUWE1 HYAL2 HYOU1 IARS1 ICAM1 ID1 ID3 IL6ST INMT INSIG1 IQGAP1 ITGA3 ITGA5 ITGB1 ITPR3 ITPRID2 JAK1 JUN JUNB KANK2 KDR KIF1C
KIF5B KLF13 KLF4 KLF6 KPNB1 KRT18 KRT19 KRT7 KRT8 LAMA2 LAMA3 LAMA4 LAMB1 LAMB2 LAMC1 LAMP3 LDHA LDHB LDLR LIFR LIMCH1 LIMD1 LMNA LMO7 LPCAT1
LRRK1 LRRK2 LSS LTA4H MACF1 MACROD2 MAOA MCFD2 MGLL MLEC MMP14 MPRIP MRC1 MSMO1 MSN MTCH1 MVP MYH9 MYL12A MYL12B MYL6 MYLK MYO10 MYO1B MYO1C
MYO9A NACA NAP1L1 NAPSA NBEAL2 NCKAP1 NDST1 NEBL NEDD9 NFKBIA NIBAN2 NME2 NONO NPC2 NPM1 NPNT NPR3 NR4A1 NRSN1 NUCKS1 NUPR1 OAZ1 P4HB PALM2AKAP2 PANK3
PAPSS2 PCDH17 PCSK5 PDGFRA PDIA4 PDIA6 PDXK PEBP1 PECAM1 PEG10 PFKFB2 PGAM1 PGK1 PHACTR2 PIGR PIK3C2A PKM PLLP PLS3 PODXL PPIA PPIB PPL PPP1R15A PRDX1
PRKAR1A PRKDC PRPF8 PTMA PTPN13 PTPRB PTPRG PTTG1IP QKI RAB11FIP1 RACK1 RAD21 RALGAPA2 RAN RAPGEF5 RBM3 RDX RGCC RHOA RHOB RHOBTB2 RNH1 ROCK1P1 ROS1 RPL10
RPL10A RPL11 RPL12 RPL13 RPL13A RPL14 RPL15 RPL17 RPL18 RPL18A RPL19 RPL21 RPL23 RPL23A RPL24 RPL26 RPL27 RPL29 RPL3 RPL31 RPL32 RPL34 RPL35 RPL35A RPL36A
RPL37 RPL37A RPL4 RPL41 RPL5 RPL6 RPL7 RPL7A RPL8 RPL9P8 RPLP0 RPLP1 RPLP2 RPN1 RPN2 RPS10 RPS11 RPS12 RPS14 RPS17 RPS18 RPS19 RPS2 RPS20 RPS23
RPS24 RPS25 RPS26 RPS27A RPS28 RPS3 RPS3A RPS4X RPS5 RPS6 RPS6KA2 RPS7 RPS8 RPSA RTKN2 S100A4 S100A6 S100A9 SARS1 SCARB2 SCD SCEL SCN7A SEC61A1 SELENBP1
SEMA5A SERINC1 SERPINA1 SERPINA3 SET SF3B1 SFTPA1 SFTPA2 SFTPB SFTPC SFTPD SLC25A3 SLC25A6 SLC34A2 SLC38A2 SLC39A8 SLC3A2 SLC40A1 SLC44A2 SLC6A4 SLPI SMAD6 SND1 SNX30 SOCS3
SON SORT1 SPAG9 SPARCL1 SPG7 SPOCK2 SPRING1 SPTAN1 SPTBN1 SQLE SQSTM1 SREBF2 SRSF3 SSR3 STARD7 STAT3 STOM SUSD2 SVEP1 SYNE1 TACC1 TACC2 TAGLN TAGLN2 TEK
TFPI TGFBR2 TGM2 THBS1 TIMP1 TIMP3 TJP1 TKT TLE5 TLN1 TMBIM6 TMEM100 TMEM245 TMSB10 TMSB4X TNS1 TNS3 TPI1 TPM3 TPM4 TPT1 TRAM1 TSPAN13 TSPAN3 TTN
TUBA1B TUBB TXNRD1 UBA52 UBC UBR4 UNC13B UTRN VCL VCP VEGFA VEPH1 VIPR1 VWF WDR74 WSB1 WWC2 XPOT XRCC5 XRCC6 YBX1 ZFHX3 ZNF106
